# LJP008 PC3 24H-pracinostat-0.37

Organism: Homo sapiens
Source: Enrichr library LINCS L1000 Chem Pert
Set type: genes differentially expressed after treatment with a drug or compound
Resource: https://clue.io/

Up-regulated or higher (66):
ABHD6 ACKR3 ADD3 ADGRG2 ADH1B AKAP12 ALDOA AREG AXIN1 BEX4 BST2 CADM1 CCN2 CD24 CES1 CNTNAP2 COPA CSRP1 DACH1 DUSP6 EFNB2 EMP1 FLRT3 FN1 G0S2
GAL GALNT6 GATA3 GBP2 GPX3 GRIA2 H4C8 IL1B INHBA ISOC1 LPIN1 LTA4H MAFB MALT1 MEF2C MIR22HG MN1 NPY1R NRGN PDK4 PEG10 PPBP PRKAR2B RGS16 RGS2
RHOBTB3 RPS5 SC5D SERPINB2 SKAP2 SLC19A2 SLPI SULT1C2 THBS1 TMEM45A TMEM47 TMSB15A TPP1 TSC22D2 WDTC1 ZSCAN18

Down-regulated or lower (39):
- SPR (sepiapterin reductase)
- MSRA (methionine sulfoxide reductase A)
- XPO7 (exportin 7)
- CX3CL1 (C-X3-C motif chemokine ligand 1)
- EPN2 (epsin 2)
- GALNT12 (polypeptide N-acetylgalactosaminyltransferase 12)
- IGL (immunoglobulin lambda locus)
- ALDH5A1 (aldehyde dehydrogenase 5 family member A1)
- DERA (deoxyribose-phosphate aldolase)
- ALDH3A1 (aldehyde dehydrogenase 3 family member A1)
- SUV39H1 (SUV39H1 histone lysine methyltransferase)
- HPRT1 (hypoxanthine phosphoribosyltransferase 1)
- IGKV4-1 (immunoglobulin kappa variable 4-1)
- PTPRC (protein tyrosine phosphatase receptor type C)
- ADI1 (acireductone dioxygenase 1)
- YWHAE (tyrosine 3-monooxygenase/tryptophan 5-monooxygenase activation protein epsilon)
- NKX3-1 (NK3 homeobox 1)
- PMP22 (peripheral myelin protein 22)
- TBC1D9B (TBC1 domain family member 9B)
- KIF14 (kinesin family member 14)
- SORL1 (sortilin related receptor 1)
- TOP2A (DNA topoisomerase II alpha)
- PRKCA (protein kinase C alpha)
- PRC1 (protein regulator of cytokinesis 1)
- TLCD3A (TLC domain containing 3A)
- NQO1 (NAD(P)H quinone dehydrogenase 1)
- CCNB1 (cyclin B1)
- COPS7A (COP9 signalosome subunit 7A)
- SNX7 (sorting nexin 7)
- CCNB2 (cyclin B2)
- SERPINA1 (serpin family A member 1)
- HMMR (hyaluronan mediated motility receptor)
- SLC5A3 (solute carrier family 5 member 3)
- CEACAM5 (CEA cell adhesion molecule 5)
- CDC42EP4 (CDC42 effector protein 4)
- LMNB1 (lamin B1)
- TM4SF1 (transmembrane 4 L six family member 1)
- SHB (SH2 domain containing adaptor protein B)
- JCHAIN (joining chain of multimeric IgA and IgM)
